Organism: Homo sapiens
Source: Enrichr library LINCS L1000 Chem Pert
Set type: genes differentially expressed after treatment with a drug or compound
Resource: https://clue.io/

Up-regulated or higher (63):
- AHNAK (AHNAK nucleoprotein)
- CASKIN2 (CASK interacting protein 2)
- ITGB6 (integrin subunit beta 6)
- CTRB2 (chymotrypsinogen B2)
- ASPN (asporin)
- ALG6 (ALG6 alpha-1,3-glucosyltransferase)
- ATG9A (autophagy related 9A)
- ITGB5 (integrin subunit beta 5)
- HDC (histidine decarboxylase)
- ASCL1 (achaete-scute family bHLH transcription factor 1)
- ACTL7A (actin like 7A)
- TAPBPL (TAP binding protein like)
- ETF1 (eukaryotic translation termination factor 1)
- ESM1 (endothelial cell specific molecule 1)
- ALOX5AP (arachidonate 5-lipoxygenase activating protein)
- RASGRF1 (Ras protein specific guanine nucleotide releasing factor 1)
- NR0B1 (nuclear receptor subfamily 0 group B member 1)
- EP300 (EP300 lysine acetyltransferase)
- UTP25 (UTP25 small subunit processome component)
- PPP2R3C (protein phosphatase 2 regulatory subunit B''gamma)
- NUDT2 (nudix hydrolase 2)
- PTN (pleiotrophin)
- CAV2 (caveolin 2)
- GUF1 (GTP binding elongation factor GUF1)
- DPM2 (dolichyl-phosphate mannosyltransferase subunit 2, regulatory)
- FUBP1 (far upstream element binding protein 1)
- EI24 (EI24 autophagy associated transmembrane protein)
- NMT1 (N-myristoyltransferase 1)
- LSM14A (LSM14A mRNA processing body assembly factor)
- GNB5 (G protein subunit beta 5)
- HOXA11 (homeobox A11)
- CLN3 (CLN3 lysosomal/endosomal transmembrane protein, battenin)
- BIN3 (bridging integrator 3)
- GNA11 (G protein subunit alpha 11)
- CHRDL1 (chordin like 1)
- CD163 (CD163 molecule)
- TNFRSF11B (TNF receptor superfamily member 11b)
- AGO2 (argonaute RISC catalytic component 2)
- CCNA2 (cyclin A2)
- POLR3G (RNA polymerase III subunit G)
- GUCY1B1 (guanylate cyclase 1 soluble subunit beta 1)
- LMO4 (LIM domain only 4)
- HESX1 (HESX homeobox 1)
- BLNK (B cell linker)
- STK10 (serine/threonine kinase 10)
- EHD1 (EH domain containing 1)
- NOL3 (nucleolar protein 3)
- CD81 (CD81 molecule)
- CLEC4M (C-type lectin domain family 4 member M)
- EPB41L3 (erythrocyte membrane protein band 4.1 like 3)
- DDX28 (DEAD-box helicase 28)
- BLOC1S1 (biogenesis of lysosomal organelles complex 1 subunit 1)
- IFT122 (intraflagellar transport 122)
- AOX1 (aldehyde oxidase 1)
- NR0B2 (nuclear receptor subfamily 0 group B member 2)
- CREB3L1 (cAMP responsive element binding protein 3 like 1)
- CCHCR1 (coiled-coil alpha-helical rod protein 1)
- ABHD2 (abhydrolase domain containing 2, acylglycerol lipase)
- GNL3L (G protein nucleolar 3 like)
- CASP6 (caspase 6)
- GTF2H3 (general transcription factor IIH subunit 3)
- SLC25A46 (solute carrier family 25 member 46)
- CAV1 (caveolin 1)

Down-regulated or lower (28):
- ABCC8 (ATP binding cassette subfamily C member 8)
- ALDH7A1 (aldehyde dehydrogenase 7 family member A1)
- ASS1 (argininosuccinate synthase 1)
- ATF4 (activating transcription factor 4)
- ATN1 (atrophin 1)
- ATP6V1D (ATPase H+ transporting V1 subunit D)
- BCL6 (BCL6 transcription repressor)
- CENPA (centromere protein A)
- CHD7 (chromodomain helicase DNA binding protein 7)
- COA1 (cytochrome c oxidase assembly factor 1)
- CYP2D6 (cytochrome P450 family 2 subfamily D member 6 (gene/pseudogene))
- DEGS1 (delta 4-desaturase, sphingolipid 1)
- EPS8L2 (EPS8 signaling adaptor L2)
- FCMR (Fc mu receptor)
- GABRG2 (gamma-aminobutyric acid type A receptor subunit gamma2)
- GUCY1A2 (guanylate cyclase 1 soluble subunit alpha 2)
- HEATR1 (HEAT repeat containing 1)
- IARS2 (isoleucyl-tRNA synthetase 2, mitochondrial)
- MAPKAPK5 (MAPK activated protein kinase 5)
- OXCT1 (3-oxoacid CoA-transferase 1)
- PAICS (phosphoribosylaminoimidazole carboxylase and phosphoribosylaminoimidazolesuccinocarboxamide synthase)
- PLEKHH3 (pleckstrin homology, MyTH4 and FERM domain containing H3)
- SH3BP5 (SH3 domain binding protein 5)
- SNCA (synuclein alpha)
- STAT5B (signal transducer and activator of transcription 5B)
- THAP11 (THAP domain containing 11)
- TIMM17B (translocase of inner mitochondrial membrane 17B)
- ZSCAN2 (zinc finger and SCAN domain containing 2)

Set: CPC013 A549 24H-BRD-K50140147-10.0
